Organism: Homo sapiens
Source: Harmonizome dataset NIBR DRUG-seq U2OS MoA Box Gene Expression Profiles
Set type: drug perturbation
Association: gene-drug perturbation associations by differential expression of gene following drug perturbation
Measurement: gene expression by RNA-seq

Increased expression (45):
RPL31 PPDPF MT2A FBXW5 DMAC1 BABAM2 TIMP1 SYTL3 RPL18 CLU GALE TTC9B RABAC1 MFGE8 BLVRB TUFM BEX2 RPS18 CKB RPL36 ELOB NDUFA3 APRT HSPB1 POLR2L
PLPP2 BOLA2B COX6B1 RPS28 MT1E C11orf24 FXYD1 XAGE1A RPS26 TEX264 UBL5 PSMD12 SNRPN A1BG VGF SNAPC1 TRAPPC1 PLEKHH2 PDZD2 AP2S1

Decreased expression (39):
- SMIM29 (small integral membrane protein 29)
- AP1M2 (adaptor related protein complex 1 subunit mu 2)
- EMC10 (ER membrane protein complex subunit 10)
- CAV1 (caveolin 1)
- RGS3 (regulator of G protein signaling 3)
- SLC7A5 (solute carrier family 7 member 5)
- TPM1 (tropomyosin 1)
- CXCL14 (C-X-C motif chemokine ligand 14)
- MARCKSL1 (MARCKS like 1)
- ANXA2 (annexin A2)
- NCDN (neurochondrin)
- ZCCHC3 (zinc finger CCHC-type containing 3)
- HMG20A (high mobility group 20A)
- HNRNPC (heterogeneous nuclear ribonucleoprotein C)
- PSPC1 (paraspeckle component 1)
- CNN3 (calponin 3)
- SERPINH1 (serpin family H member 1)
- GLS2 (glutaminase 2)
- KRT75 (keratin 75)
- ZMIZ1 (zinc finger MIZ-type containing 1)
- KAZN (kazrin, periplakin interacting protein)
- RARRES2 (retinoic acid receptor responder 2)
- SIN3B (SIN3 transcription regulator family member B)
- SUMO2 (small ubiquitin like modifier 2)
- FTH1 (ferritin heavy chain 1)
- CHD1 (chromodomain helicase DNA binding protein 1)
- SOX9 (SRY-box transcription factor 9)
- RNF213 (ring finger protein 213)
- SEMA3F (semaphorin 3F)
- NOL9 (nucleolar protein 9)
- PXMP2 (peroxisomal membrane protein 2)
- LRRC37B (leucine rich repeat containing 37B)
- TRIB1 (tribbles pseudokinase 1)
- ENC1 (ectodermal-neural cortex 1)
- UBALD1 (UBA like domain containing 1)
- MAGED1 (MAGE family member D1)
- FAM222B (family with sequence similarity 222 member B)
- RHOBTB3 (Rho related BTB domain containing 3)
- HDGF (heparin binding growth factor)

Set: AB-11-MO96_1uM
Dose=1uM, 3-Chloro-6-piperazin-1-yl-11H-dibenzo[b,e]azepine, Dopamine D2 Agonists;Muscarinic M1 Agonists;5-HT2A Inverse Agonists targeting CHRM1, DRD2, HTR2A (Novartis, 11289917)
Link: https://pubchem.ncbi.nlm.nih.gov/compound/11289917
